Gene set: A549 TOZASERTIB 100NM 72H
Species: Homo sapiens
Database: Enrichr library Sciplex Drug Perturbation Signatures 2025
Set type: genes differentially expressed after treatment with a drug or compound
Resource: https://jaspar.elixir.no/

Up-regulated or higher (500):
EHBP1, YAP1, LATS2, STOM, OLFM2, SEZ6L2, IL18, GMCL1, ESCO1, PACS1, LTBP1, MTA3, SLC7A5, KIF3C, TGFBR2, LGSN, RAPGEF2, TLE5, GOLGA4, CPEB4, MLXIP, HMGCS1, PCCA, MKLN1, ZNF33A,
FOSL1, WNT7B, PTPRK, EEF2, ABCC1, ZMAT3, SELENOI, COL4A5, HIP1, DUSP5, PTPN14, USP53, CLDN2, WASHC4, FBXO22, VAV3, HEATR5A, CYP24A1, SLC25A16, CTSF, PCDHB16, EXT1, RABGAP1L, LOC102724023, ERRFI1,
ABHD3, GOLM2, CFH, ZNRF2, WWTR1, LMCD1, GLS2, RNF130, BEND7, NRG1, SEC62, NR4A3, SERPINB1, HECTD4, CYB5D2, PDE3A, GSN, GALM, CREBRF, ANK3, CPLANE1, GAB2, MSI2, INPP5K, CCND3,
ARF4, SKIL, MAPK14, FGFR1, SULF2, FGD6, RPS8, EPHX1, STAT3, MAST4, TLE1, RASAL2, ZBTB20, TANC2, PLCB1, CACNB4, ZRANB2, FUT8, NT5C2, DAAM1, ANKRD28, PDXK, ASAP1, SERINC5, RBPMS,
EAPP, CUX1, CSNK1D, GLG1, UTRN, YWHAG, REST, DSCAML1, PDSS2, SMIM14, RRM2B, PRKAA1, JPT1, MACF1, PRAG1, IGSF1, BCL2L1, NR3C1, GSR, CYTH1, TP63, PGM2L1, GLIS3, FAM114A1, ACYP2,
NAMPT, DST, OSBPL3, SLC7A11, SEC61A1, CP, KLHL5, SOX4, TMED4, ATOSA, ITFG1, HECTD1, TPM4, CPPED1, EVA1C, PHLDB2, VTN, CSAD, SP100, ALPK2, B4GALT1, RRBP1, PTPRJ, PLOD2, AKR1C2,
NECTIN2, NBEA, GDF15, TSKU, BCAM, TXNRD1, TGM2, SYAP1, RABAC1, ILRUN, RERE, TBK1, DPP7, RGS17, TEAD1, THSD4, MAVS, MICU1, SLMAP, ASAH1, TNS3, IDH1, EXOC4, MTOR, ESYT2,
TBC1D8, CAMK1D, CNTNAP3, TM4SF20, ZNF331, RIOK3, TPD52L1, SNAP25, TRIO, MGLL, HSPA9, MDM2, ADAM17, NR4A1, DIP2C, THSD7A, SIL1, CDR2L, CDK13, MAP1B, SUSD1, FBXL17, MIDEAS, VPS13D, ERCC1,
AFF1, FRMD3, FRMD5, MTCL1, RFX3, CEMIP2, ATP2A2, DNM1, TGFBI, ARL15, RSPO3, NRP1, EGR1, SDCCAG8, DCTN4, LPP, SEL1L, MAP3K8, MYO6, ZHX2, SHANK2, RSF1, B3GAT3, TEAD3, ADAM9,
KLHL24, PDE10A, ACSL3, TFPI2, PCDH9, PLAUR, CHKA, NTRK3, CST1, HIF1A, PER2, TSPAN3, NEDD4L, SERPINE1, KMT5B, MEIS2, SEL1L3, POF1B, DNAH5, PRICKLE2, TSPAN15, PAIP2, CCN2, CLMN, LIMCH1,
RCOR3, ABCC4, EXOC6B, TNRC6B, EVI5, GCNT2, PLK2, CLSTN1, SEPTIN10, RAB10, DENND5B, SMOC1, CASTOR2, FAM222B, IFT38, MAP2K6, DENND4C, PRKAG1, MRTFA, BICC1, ENSA, RNF19A, SREBF1, PROCR, MAP3K13,
CD59, BAZ2B, PDGFD, ITPR2, MITF, DCLK2, AVPI1, CTSD, SRGAP1, ST8SIA4, CD81, SQSTM1, MMP24, SMNDC1, BAX, MAP3K14, CEP95, TMEM41B, CAPN2, SPATS2L, FBXL20, AAK1, ABTB3, STK39, DOCK3,
MECP2, AKR1B1, GCNT3, CYTH3, MBOAT7, ARSD, D2HGDH, ARHGAP9, PIKFYVE, ABCD3, C1R, SIPA1L3, CTSL, DSTN, RERG, SLC30A9, SWAP70, DOCK4, GOLPH3L, PTPRF, ATXN10, CD44, PLEKHA5, TNFRSF10B, ZSWIM6,
MTHFD1L, ETFA, METTL8, RNF217, PAPPA, PALS2, SLC20A1, INVS, BAG1, BCAS3, MBNL1, SYNE2, TTC19, NCOA1, TACC1, ALDH3A1, DIP2B, SYT13, ENAH, BOD1L1, ANKRD44, ZFHX3, CA12, IQSEC2, ABI1,
EGFR, TMOD3, AOPEP, RNF13, RALGAPB, DNM1L, GABARAPL1, TRAM1, TET1, SPECC1, MYOF, UBAP1, KIAA0930, AP3D1, GPR135, PDE7A, CLU, NEDD9, SFTPA2, TIMP2, SHISA5, MFGE8, IGFBP4, KLF3, TNFSF15,
LITAF, PPM1D, TIGAR, HECW1, PARD6B, CNTN1, ANXA2, PBX1, ABCC3, FHIT, SSH2, WWP1, TNFRSF10D, ADAMTS10, PPFIBP1, JUN, TCP11L1, TOM1L2, PAQR5, RHOQ, CYFIP2, BICRAL, MEF2D, FOSB, LACTB2,
LRMDA, BMPR1B, RND3, FNBP1, IKBIP, NR1D2, BNC2, ARHGAP26, CPEB2, MAP3K2, CHORDC1, HKDC1, TCF12, CLASP1, LGALS3BP, FAM107B, SLC39A11, SPPL3, EIF4G3, AUTS2, ARL4C, PLPP1, TBXAS1, VCAN, CD151,
TNFAIP8, REV3L, PTGR1, TTC7A, PIK3C2A, FN1, TRAF5, ANKRD33B, ZBTB4, DOCK1, MFSD11, TAX1BP1, NBEAL1, LIPH, CRTAP, FRK, VWA8, PROS1, SVIL, SP3, MNT, TM7SF3, ERC2, ARHGAP18, NUAK2,
STK17A, KIAA1217, BCAS1, AFF4, FNDC3B, IL1R1, UBE2H, CDR2, AFDN, PCNX2, NFAT5, KAT6B, TBL1XR1, PIP5K1A, BNIP3L, ATE1, PCNX4, FAR1, TIPARP, NUMB, ARHGEF12, GBE1, HOOK3, SPATA6L, VEZT,
PSME4, PTPRM, PTBP3, CSNK1G3, PICALM, NHS, GPRC5A, WDR26, IGF1R, ANXA4, APP, SLC2A3, WDR72, UBL3, JUP, PLEKHB2, NFIA, ALDH3B1, PLCD3, DUSP16, BICDL1, ITFG2, HNRNPLL, MATN2, DNAAF9

Down-regulated or lower (499):
AARS1, ACACA, ACBD3, ACTG1, ACTN4, ADAM10, ADGRG6, ADIPOR2, AFG2A, AGAP1, AGR2, AK1, AK3, AKR1B10, AKR1C3, ANKRD11, AP2S1, AP3B1, ARHGAP11B, ARHGAP32, ARHGAP5, ARID1B, ARL6IP6, ASH1L, ASPH,
ASPM, ATAD2, ATP1B1, ATP5F1B, ATP5MC1, ATXN2, B4GALT5, BAZ1B, BAZ2A, BDP1, BIRC6, BRCA1, BRI3BP, BRIP1, BSG, C5, CACNA2D1, CAPNS1, CAPRIN1, CAPZA2, CARMIL1, CASP8AP2, CCDC88A, CCT4, CD109,
CDK5RAP2, CDKAL1, CDYL, CEACAM6, CENPF, CENPK, CENPP, CEP126, CEP128, CEP170, CEP192, CEP295, CGGBP1, CHAF1A, CHD4, CHPT1, CKAP4, CLIP1, CMIP, CMSS1, CNOT10, CNTNAP3B, COASY, COBL, COG5,
COL5A2, COMMD1, COPA, COX6A1, COX8A, CRIM1, CSDE1, CSE1L, CUEDC1, CYB5B, DBF4B, DCBLD2, DDX10, DDX46, DDX56, DENND1A, DHDDS, DHX37, DHX9, DIAPH2, DIAPH3, DNAJC5, DNMT1, DOCK10, DOCK11,
DOCK5, DOP1B, DPY19L1, DYM, DYNC1H1, ECE1, EDN1, EEA1, EFNA5, EFTUD2, EIF2B3, EIF3H, EIF4G1, EIF4G2, EIF5AL1, EIF5B, EIPR1, ELF2, EMC7, EML4, ENO1, EPB41L1, ERC1, EXOC6, FADS2,
FANCA, FANCI, FANCL, FBXO11, FBXW11, FBXW7, FDPS, FERMT2, FLNA, FLNB, FOXK1, FSTL4, FTH1, FTL, FYCO1, GABRB3, GALNT11, GAPDH, GCLC, GDI2, GDNF, GIGYF2, GLYR1, GMPS, GNAQ,
GNB1, GOLGB1, GPATCH8, GPBP1, GPCPD1, GPRIN3, GRAMD1A, GRAMD1B, GRIN2D, GSPT1, GTF2IRD1, GTF3C1, H4C3, HACD2, HACD3, HDAC8, HJURP, HMG20A, HNRNPA2B1, HNRNPC, HNRNPF, HNRNPR, HNRNPU, HP1BP3, HSP90AA1,
HSP90AB1, HSP90B1, HSPA5, HSPD1, IDE, IGF2BP3, IMMT, INTS7, IPO9, IQCB1, IQGAP1, ITCH, ITGB5, JMJD1C, KANSL1, KARS1, KAT6A, KDELR1, KDM2A, KHDC4, KIAA0232, KIF11, KIF14, KIF16B, KIF21A,
KIF5B, KLF5, KLHL22, KMT2A, KNTC1, KPNA6, KPNB1, KRT18, KRT7, KRT8, KRT81, KTN1, LAMC1, LARGE1, LARP1, LDHB, LDLRAD3, LGR4, LIN9, LOC112694756, LPCAT3, LPGAT1, LRP5, LRP6, LRP8,
LRPPRC, LSM14A, MACROH2A1, MAP7, MARK2, MCMBP, MCU, MED13L, MELK, METTL16, MGST1, MINK1, MIPOL1, MKI67, MMAB, MMS22L, MON2, MPDU1, MTCL2, MTDH, MTUS1, MUC5AC, MYDGF, MYO18A, MYO19,
MYO1E, MYO5C, NAP1L1, NCAPG2, NCOA3, NCOR2, NDUFB6, NDUFS1, NEIL3, NETO2, NHSL1, NLN, NNMT, NOP58, NOTCH3, NPAS2, NRIP1, NSD2, NUCKS1, NUP107, NUP160, NUP205, OSBPL10, P4HB, PA2G4,
PABPC1, PANK3, PAPSS2, PARD3, PARP4, PAWR, PDE4B, PDE4D, PDE7B, PDE8A, PDIA4, PDIA5, PDIA6, PDPR, PDS5A, PDZD8, PELP1, PFN1, PHACTR4, PHGDH, PHLPP2, PKM, PKP4, PLEKHA6, PLEKHA7,
PLEKHG2, PM20D1, PMEPA1, PNPT1, POLA1, POLE2, POLK, POLR2L, POU2F1, PPM1G, PPP2R5E, PPP3CC, PPP6R3, PRC1, PRDX1, PRELID2, PRKCA, PRKCE, PRKDC, PRPF3, PRR11, PRRC2B, PRRC2C, PSMB7, PTGES2,
PTGES3, PTK2, PTPN3, PUM2, R3HDM1, R3HDM2, RAB5A, RAD18, RAD51B, RANBP2, RBFOX2, RBL1, RBM25, RBM6, RCC1, RDX, RGS3, RICTOR, RNASE12, RNF115, RNF149, RNF216, RNPS1, ROCK2, RPH3AL,
RPL18, RPL23, RPL30, RPL32, RPL37, RPL37A, RPL38, RPL7A, RPLP0, RPLP1, RPLP2, RPS16, RPS17, RPS2, RPS29, RPS3, RPS7, RPS9, RPTOR, RSBN1L, RTTN, S100A4, S100A6, SBNO1, SCD,
SCFD2, SCN8A, SEC11A, SEC14L1, SEC31A, SECISBP2L, SENP6, SEPTIN9, SET, SETD2, SETDB1, SH3D19, SH3PXD2A, SIN3A, SLC12A2, SLC1A5, SLC22A3, SLC23A1, SLC25A2, SLC2A13, SLC30A7, SLC3A2, SLX4IP, SMAD2, SMAD3,
SMARCC1, SMC3, SMC4, SMG1, SMURF1, SNRPA, SNRPD2, SNX5, SOS2, SPATS2, SPIRE1, SPPL2A, SPTBN1, SREK1, SRRM1, SRRM2, SRSF10, ST3GAL6, ST6GAL2, STAG2, STRN, STX8, STYXL1, SUMF1, SUMO2,
SUPT16H, SUPT3H, SYT1, TAF15, TANK, TAOK1, TBL1X, TGIF1, TJP1, TKT, TM4SF1, TMSB10, TMTC2, TNRC18, TNRC6A, TOM1L1, TOP2A, TP53, TPI1, TPR, TPX2, TRAPPC9, TRIM28, TRIM37, TRPM7,
TSEN2, TUBA1B, TUBA1C, TUBB, TUFM, TULP4, U2SURP, UBA2, UBE2G1, UBE2I, UBE2K, UBE2M, UBE2R2, UBL4A, UCK2, UGDH, URI1, USP3, USP32, USP34, USP8, VAC14, VDAC1, VIM, VKORC1L1,
VMP1, VPS13B, VPS72, WDHD1, WDR20, WDR62, WDR73, WIPF2, WRN, WWOX, XPO1, XPO4, XRCC5, YARS1, YME1L1, YWHAB, ZC3HAV1, ZFAND3, ZMYM2, ZMYND8, ZNF146, ZNF638, ZNF787, ZRANB3
